Organism: Homo sapiens
Source: Enrichr library RummaGEO DrugPerturbations 2025 (part 2 of 2)
Set type: genes differentially expressed after treatment with a drug or compound
Resource: https://rummageo.com/

Down-regulated or lower, continued:
PDE4B, ANKRD10, GFPT2, GATD3, LHX8, G0S2, ATG4C, PDE4D, NRSN2, MRFAP1L1, B3GNT9, FZD2, KREMEN1, OXLD1, MPP2, OLFM1, RGS14, BTN3A3, PYGO1, PRPS2, LHFPL6, CST1, SUCLG2, SETMAR, TMEM107,
TRIP6, ZNF362, PLA2G4A, HOXD8, EPB41L1, DIXDC1, NUBPL, PPP3CA, FAM120C, ANGPTL2, TTF2, ID2, TMEM170B, ARAP3, B3GAT3, ADAM9, PAPSS1, PIGM, GNG11, EVI2B, LOXL1, TMEM203, HOXD13, ITGB8, ZNHIT1,
LRRN2, NRP1, P2RX7, CCNE2, PDLIM2, UXT, FUZ, PIP4K2B, SCARA3, SRPX2, CD47, SEL1L3, ZNF730, HOXD11, PTPRN, MGST2, FBXO25, GCAT, CD46, PXK, TSPAN7, RFTN1, ZNF488, SEPTIN8, FLT3LG,
HPSE, CATSPER1, TFPI2, KLHDC3, PLD3, HOXA10, MEGF9, GABRA2, SEMA3A, VASH2, YPEL3, PARP9, KATNB1, GSDME, EMP2, DPM3, SLC1A1, IFI6, PRR5L, ARID5B, FAM171A1, CASP1, IRX2, GABRA3, TSKU,
PELI2, PDE5A, NPRL2, CCNF, CILK1, NRGN, C5, HLA-DRB3, ARMC9, NEK6, AKR1B1, IDH2, RAB27B, THOC3, PIMREG, C16orf54, CD33, STING1, HMGN3, HMX1, TMEM164, ALDH6A1, MMP3, RPS4Y1, HLA-DPA1,
PREX2, GYG2, ZNF300, TKT, DMAC1, ACLY, MECOM, PRICKLE2, HDGFL3, SLC43A3, MATN2, PRMT7, STRA6, CTSH, SUSD2, UBA7, HTRA3, PTK7, SERPINH1, MMUT, F2R, BCAM, CEP41, DGKG, SULF2,
EIF4E3, CLMB, IFI44L, DUSP4, DDR2, LPXN, XAF1, RNF138, MTUS1, FZD4, ROM1, ZNF549, CADPS2, VPS25, TM7SF3, CLCN4, CYP2U1, SELL, PCDHGC3, TBXAS1, SCARF2, BMP2, RNF24, FHDC1, RFT1,
ZFY, RARRES1, TRIM4, COG4, ADGRG2, KPNA2, HS3ST3A1, SELENOP, SMARCD2, IFI44, PLPP1, CDK2, ST3GAL6, SLIT2, TMEM64, PNKD, FAH, IFFO1, RTL8B, PRKCA, ABHD17C, DCAKD, STX10, TRPM2, DKK3,
HFE, SH2D4A, SPATC1L, TRIOBP, BDNF, TFAP2C, PI15, INKA2, SLC46A1, EVA1A, ELAPOR1, CIITA, EDNRA, ITM2C, ALDH3B1, KAZN, TCN2, AREG, MAFB, PCDHB16, KALRN, BTBD2, ELOVL6, TREX1, PDPK1,
C1QTNF1, TMEM38A, SAMM50, AMOTL1, GABRE, CC2D2A, CCAR2, PGM2, CXXC5, RPN2, FADS2, EHD3, SNN, ARHGAP9, ADCY1, PXMP2, MAF, NRM, KIF20A, RASSF3, PIGK, SDC2, FAM20C, S1PR3, WNT5B,
CDC7, CAMK4, LGALS9, NDRG1, TPI1, IFI30, NEIL3, GINS1, SUMF1, FTO, ARHGEF40, FKBP7, CLEC3B, FZD7, BCKDHB, PXMP4, MPRIP, C1QTNF6, ITGBL1, LAMA4, IFT46, RWDD2B, XXYLT1, PCDHGA10, TBC1D2,
CCDC77, HPGD, TMEM100, TCEA2, TLR3, BDKRB2, TWIST1, FPGT, SLC43A1, ACVRL1, SHISAL1, LRRC45, C3orf18, BMF, FLOT2, TMOD2, STAP2, ZNF395, ARSL, TGFBR3, NPTXR, NREP, MAML2, SUN2, TMEM243,
CBX5, PTGFRN, GRIK4, ADH5, AKR1B15, C8orf48, ADAMTS19, SIX1, COLEC12, CELF2, TEDC2, TRIM22, SLC22A5, NTHL1, CD1D, PLPP3, RBBP9, SCAND1, RAB20, CACNA1E, KANK2, KANSL1, GABRB3, P4HTM, CLSTN2,
FSTL1, DIPK1A, FDPS, CEMIP2, ZIK1, FLRT2, ENDOV, MBTPS2, GLDN, CTDSPL, AK5, TP53I11, HEXIM2, SCFD2, LMAN2, TM9SF2, ELL2, PMP22, TRPA1, CYP4F11, CARNMT1, GPR183, TUBA4A, PPT1, RASL11A,
DTX4, LRRC23, HMMR, THNSL1, SLC16A9, SNAI2, SRPX, IGFBP6, FAM111B, SSBP3, SERPINE2, MACROH2A1, CLSTN3, GFOD1, SH3TC2, SMPD1, GMPR, ZBED8, SNAP25, OBSL1, SV2A, CXCL12, UQCC1, ATL1, HEATR3,
FBN1, ANXA6, EEIG2, USP18, CYB561D1, TSPAN2, CD74, IFT25, NLGN4Y, IGFBP7, MCOLN2, ACOT8, CNTLN, ANKRA2, WIPF1, LEF1, PLK1, ZNF608, TMEM9, ADGRE1, PIR, LTK, MMP15, GLB1, IL34,
PRKAR2B, EMP3, SRSF2, WWOX, ALPK1, MANBA, SHCBP1, BAMBI, RNF152, PIGZ, TCF7L2, NCBP2AS2, RNF170, GFRA1, ZNF738, PPM1F, HPS3, ZEB2, PAPSS2, DLG1, NEDD9, ANXA1, CYB5R5, ZNF521, RABAC1,
TMEM229B, TGIF2, REEP6, HLA-DRA, H1-2, EFNA4, PAG1, TTC8, COMT, HOXA13, F2RL2, FOXA1, CCDC51, TGFBI, PLCD1, NRN1, PTPRG, DAB2, RHOBTB3, RAB13, RMI2, SEPTIN3, MCF2L, TMCO4, ING4,
ICAM3, AXIN2, PCYOX1, IKBKE, FMC1-LUC7L2, LYRM9, ZNF502, TMPRSS4, TFDP1, IFI16, TMEM132B, OLR1, PPIF, VANGL1, PCDHGA4, VCAM1, SLC25A23, UTY, CLEC11A, CFDP1, TMEM178B, ATP5F1A, PRMT6, CFH, ETFB,
ANKH, SEPSECS, HGSNAT, LNPK, ALDH2, ARL4D, HMGB1, LEPROTL1, INTS10, ERLIN2, CYB561, TUSC1, FILIP1L, MYLK, ACAD10, LTBR, MAGED4, B4GAT1, ACSF2, CDH2, SSBP2, TEF, ATP6AP2, ZMYM3, P3H4,
NDUFA2, MASP1, TMEM109, CCDC102B, TMEM47, GMFG, CD163L1, MDGA1, FZD1, SMIM3, GLMN, SLC12A8, DLX1, EXTL2, APOBEC3D, VAMP5, PSMB8, SOST, DDX3Y, RRAGA, BET1, IL10RB, ITGAX, APOBEC3B, RBP5,
HERC3, BTN3A2, OAF, BIRC5, THY1, IGFBP3, PRR16, ANXA8L1, CTSB, KRT81, GDF11, CHRM2, CARD16, DIO2, DEPDC1, SERPINB2, TIMP4, RBMS3, ZDHHC2, CYP19A1, NLGN2, TRO, APOBEC3C, TCTA, KHK,
PSRC1, SLC35B2, MAGEC2, NIPAL3, SCGB1D1, COLGALT1, SCO2, TSPAN17, PRADC1, SLC30A9, PLPP6, SRR, VPS50, SLC37A2, PYROXD2, EID1, CDK15, FN1, CD302, OXSM, HLA-F, EFCAB6, TMUB2, CACNB3, ITGA4,
FEN1, C1R, KCNE4, ADAMTS9, SESTD1, AK3, EFS, TRIB2, DEPDC1B, NUDT18, COL12A1, PTGFR, EGLN3, TSTD1, SLC25A12, TK2, ASB9, TSLP, NYAP2, HECW1, FHOD1, FAM13A, C21orf91, LMNB1, GLRX,
HLA-DMB, SOX11, GYPC, ZNF618, TOR3A, ZHX3, OXCT1, GRN, PBX1, BDH1, CROT, ITGA8, DUSP10, PTPRN2, CYP4V2, TNFRSF14, CCR1, HLA-B, SLC16A6, SALL1, IL7, ELSPBP1, CPT2, DDHD2, ZNF703,
CNN3, ABHD10, ECM1, ORM1, P4HA2, IDH1, GBP2, ARSD, COA5, FERMT1, KRT80, COA3, KCTD12, TMEM121B, BRIP1, ZMIZ1, PLK2, TYRP1, RNF150, SLC25A20, SDSL, TIMP2, P3H1, PIANP, HJURP,
GAA, NMT2, SLC20A2, TRIM62, APBA2, IGSF10, RRP7A, VASN, IGSF3, MAPK14, ST3GAL5, SLC35D1, NPPC, OSR1, PTN, CXCL16, SACK1D, APOL6, HUNK, APOL3, CORO2A, TDO2, NDUFAF5, DDX17, CCND3,
PLA2G4C, BEX2, MEIS3, MPPED2, CLN5, MARVELD1, IRF2, EHMT2, S1PR5, AGPAT5, INPP4B, RIN2, PDGFRA, UQCC5, IL2RB, OSBPL3, SPON2, SLC22A17, CSF1, UNC5A, SLC26A6, TENM3, DENND2B, DACT1, EDEM2,
P3H3, PRDM6, MGST1, TTC38, DHX40, PCNA, GLB1L, SEMA6D, GCNT1, NAAA, RALGAPA2, PTGR1, ADGRA2, ASF1B, LYPD6, AZIN2, ZDHHC12, MIEF2, TINAGL1, SLC6A6, ITGA11, USP46, SPTLC3, WBP1, AHR,
CYTL1, SRGN, DOCK10, SLC1A3, OR2I1, AK4, AUTS2, ACKR3, LOXL2, PBXIP1, BMP4, USP9Y, PTMA, DCP1B, RPGRIP1L, TMEM71, KYNU, TRAPPC6A, TK1, TMEM80, ITFG1, SIPA1L2, PPP2R2B, CCDC25, FBLIM1,
MYD88, FGF14, PDGFRB, RHOBTB2, HNMT, MRAS, PTCH1, BMP7, CD82, GXYLT2, GATB, OSGEPL1, FLII, CADM1, PROC, BTN3A1, PAMR1, SMIM29, UHRF1, MBNL3, LACTB, DLC1, GNB1L, PGM5, CPT1C,
MATCAP1, NQO1, ACOX3, LRRCC1, FRRS1, TRDN, BICC1, PM20D1, PRSS23, RUNX2, PCDHB14, CKAP4, ALCAM, TENT5A, TRIM16, LY96, CDK5, DHCR24, POLR3H, EPHA5, EDIL3, CBX2, COL1A2, GALK1, ZNF132,
TMEM52B, GBA1, SULT1A1, ALG10B, SPOCK1, CNOT7, CREB3L1, MPG, XRCC1, CPOX, COL4A2, TBC1D19, CPQ, RARRES2, FOXRED2, RAB26, TCF7, RNASEL, AIG1, TWIST2, LASP1, PLXNA2, ARL6IP5, SLC12A9, MCM3,
CLEC1B, SLPI, DSCC1, CYB5A, RBL1, SMARCA2, CCDC28B, PKNOX1, TRHDE, HRCT1, C11orf71, PSG4, CABP4, HYAL2, LARGE1, CXorf38, RARG, KIF18B, AKR1C2, HLA-DRB4, PSMB10, SCML1, OLFML2B, PCYOX1L, REEP4,
BST2, SORBS3, RASSF2, MSL3, LRIG1, FAIM2, F3, RBM47, DOK7, SCG2, MRPL51, VIT, PINK1, LBR, EYA1, LPAR6, COL5A1, PLGRKT, CDIPT, OLFML3, GPNMB, SPIRE2, ACADSB, IL1RAP, RCBTB2,
DAAM2, IRX1, ANXA10, CERK, HS6ST3, LMF2, MMP19, ACSL5, ARHGEF25, RAB40B, LRP8, FBXL16, CYB5D2, GPD2, OAS1, CCNA2, ALAD, SLC39A8, PLAT, MYCBP2, CRISPLD2, COL16A1, R3HCC1, GBP1, ATP7A,
HNRNPH1, ZIC1, SPOCD1, COG8, TCAF1, DPYSL3, TNFRSF19, SKA2, TGFB2, PLEKHA6, NNMT, NAGLU, LRRC17, RFXAP, PRRT3, COPZ2, PXYLP1, KITLG, IFITM10, IL6, EFEMP2, AGPAT3, GPC4, NAGA, SLC28A3,
TNS2, C2CD2, TIGD2, PNPO, NNT, TRIM14, SOWAHD, VDAC3, MGAT5, ERGIC3, SUCLA2, GPR137C, SLC44A3, TXN2, HSD3B7, BBS2, ADD3, TLR4, TRMU, APOBEC3G, EBF1, PDE7B, GSTM2, BFSP1, SEPTIN4,
ZFP28, BOC, CRTAP, GSR, MVP, GNG4, NPAS3, MLC1, PRNP, ILDR2, MARCHF9, AKR1C1, WNT5A, GPRC5B, RANBP6, ABHD12, ARGLU1, RTP4, APOLD1, SLC44A1, PSMB9, AKR1C3, PARP4, ODAD2, CYB5R3,
EIF1AY, TIA1, SYNDIG1, NCAPH2, SERPINA5, PAX3, FOXN3, LDB2, SLC2A10, STC1, MMP12, LOX, CBR3, SNCAIP, CNN2, MEIS1, COLEC10, ORAI3, AURKB, UBE2QL1, HOXD10, UROD, LDHA, CPED1, DHFR,
TAPBP, ALDH3A1, TMT1A, CYP27A1, SIRPA, FCGRT, APCDD1, FGF13, ERAP2, PBK, ELFN2, MOCS1, PHETA2, PRXL2B, FAM43B, ZBED11, CDCA3, NHS, SLC16A4, RNF145, GSDMD, VDR, DOCK11, ITGA1, CPA4,
LPAR1, COL4A1, XYLT2, DOK4, CNTNAP3, NOL3, ESCO2, THRA, SELENBP1, RCCD1, FOXG1, PFKM, ADORA1, GPR39, SORD, DFFB, PARVA, ALX4, SRD5A1, MMD, NDRG2, AP1S1, PRKD2, PADI3, RARB,
RIDA, ARB2A, SLFN5, EPHX1, MIPEP, SCD5, MAP2K6, CARS2, SEPTIN5, SLC27A1, SFXN1, LOXL3, IGFBP5, TGFBR2, ZNF471, GAS6, CHMP7, LGALS3BP, SAMD9L, PEG10, ATXN10, LY6E, CDH11, FAM117A, IFITM1,
CFAP410, GPX1, CPPED1, THBS4, ZKSCAN7, PCDH18, LAYN, CTSS, ENG, INTS9, UQCR10, SYNGR1, SEMA3B, CNPY4, RASSF4, HMBS, CMBL, NEXN, PLPP7, GNAO1, CACNA2D3, PIK3C2B, ZNF470-DT, IL7R, CRMP1,
PLPPR4, E2F2, TNFRSF11B, ATOH8, DENND11, PRTFDC1, TFRC, ARHGAP22, SMYD3, C1RL, SMAD6, SLC15A3, CA12, RPL7A, COQ9, CYB561A3, FMO4, NRCAM, FBXO32, CCDC89, ADRA1D, LMO7, SLC16A7, PLEKHA5, BMP1,
GAMT, USB1, C14orf132, SNX18, GINS2, GUCD1, EVC2, RNF122, ASAH1, PLPP4, SCRN2, ICMT, EPSTI1, FAM111A, ETHE1, LAMB4, PLSCR1, SMIM10, TMEM130, B3GALT5, GPSM3, TMEM37, PRCP, DNAJC22, CCDC80,
ZNF415, CMTM6, TSPO, SAMD9, SLC25A6, CNRIP1, RHOBTB1, LZTS2, ZNF512, SMARCA4, CDH13, EIF4E2, CCNG1, RBBP7, PCMTD2, PCDHB13, EFNB1, EPHA4, PLPBP, BDKRB1, TMEM59L, SMIM30, RPL27, HLA-A, HHIPL2,
UBE2L6, AASS, SLCO2B1, TEAD2, BCAT2, CSPG5, KRCC1, FHIP1A, CACNA1C, PLCB4, ALDH5A1, DCBLD2, BACE1, SP9, MGLL, TMEM256, PRUNE2, ARLN, GGT5, CFI, ACTA2, ST3GAL1, NKX2-2, LYPD6B, POLR2F,
DSE, SDHA, NKX3-1, FST, PCCA, SIL1, RAB7B, MTERF1, IL12RB1, KRTAP1-5, RCN1, GPD1L, ELAVL2, HDGF, OPN3, ICOSLG, CDH6, GPR176, LANCL1, LAPTM5, FBXL7, ATP10A, RBPMS, SLC2A1, NUDT6,
IQGAP2, AMPH, ASB5, ACSS2, PEX39, ATP6V0D1, EXT1, HERC6, KRIT1, PCBP3, EXO1, ERGIC1, HR, LYPD1, ABCC4, MPZL1, GPC1, CHPF, ZFP36L1, STEAP1, CDK18, PLAAT4, CEBPD, BCAT1, AP2S1,
COL6A3, KCNS3, STARD3, ALDH3A2, RGS2, CLMP, TLCD4, FAM133B, AMOT, HYAL3, BIVM, KANK1, GYS1, DGKA, MIMS2, NEURL1B, MBLAC2, CEMIP, PAQR8, DPYD, RAB29, ZBED1, ARNT2, UCHL1, HEBP1,
APOL1, FKBP9, SEMA5A, MCM4, STON1, MDFIC, ADAMTS12, HSD11B1L, ABCG2, NSF, PRRX1, SGCE, EXT2, CCDC69, CHST4, EBF4, KYAT1, C4orf33, HTRA1, SHPK, MZT1, TLE4, KLHL22, RHBDL3, GNG2,
RDH10, LIMCH1, MFSD1, PPARA, CERCAM, CXCL10, GPR161, FUCA1, CCN4, PDGFD, HLA-DMA, DGLUCY, GNAI1, DUS2, TRABD2A, PXDN, BTBD6, POLR1A, LDOC1, FRY, COPS8, SMOX, SIAE, CSRP2, TMEM8B,
PDE4DIP, MEX3A, SOAT2, TNFRSF9, ARHGAP18, GLRB, ABCD3, CARD6, KIAA0930, TSC22D1, KDM5D, BDH2, HMGCS1, GLI3, ADAM12, MPST, CTSA, KLHDC7A, POTEF, SF3B3, CREG1, RAD51C, TSPYL4, GREB1, CCDC3,
PSME3IP1, TUSC3, SLC22A4, MTAP, C21orf58, RAB27A, FBXW10B, ANKRD46, SLC7A2, ZNF714, HLCS, NCAPD2, AIM2, MSRB2, ASB13, B2M, ATP5MC3, LUM, CTSF, ATPAF1, CDKN2B, GGH, MRPS34, THBS1, ADAMTS2,
MLKL, PCDHGA9, AGA, ARHGAP28, HSD17B2, FOXF1, PCOLCE, POGLUT2, TRPC3, CENPQ, PDK3, ENTPD4, CP, SERINC2, TCF25, STMN3, GLIPR1, HEPHL1, COMMD7, MOB3C, CRLF1, ZSCAN18, NR1H3, ABCC3, PITX1,
PON2, EHD2, NID2, MMP2, COL8A1, ADAM22, PTPRU, CYBRD1, SPARC, SLC25A37, FCGR2A, NLRC5, GBE1, SMARCD3, ADAMTS5, FOLR2, SAPCD2, PTPRM, GALNT9, BEX3, CIRBP, SECTM1, SLC33A2, GM2A, TXNDC16,
RNASET2, SLC16A2, C3, SORT1, AKAP6, NINJ1, ZNF792, SNTB1, TMSB15C, FLOT1, LRATD1, FDFT1, GTSE1, PDGFRL, SCRN3, GPR153, CCDC34, HLA-DRB5, C1orf21, DCN, PIGW, COL6A2, C1S, NTPCR, TMTC1,
HDAC5, PCDHB9, SLC38A3, SYCP2, APCDD1L, VPS16, LAMB1, TMEM106C, PDZRN3, SPPL2A, CRELD2, TPM1, NECTIN3, KDELR1, TAGLN2, LEPROT, CYRIA, TNS3, BACE2, ALPK2, FBLN7, PDK2, GPR37, NR2F1, GDPD5,
MAT2A, GSTK1, DLL1, CALD1, RAC2, GMDS, JPH2, POLR3GL, PLOD2, ITM2B, DRAM1, TIMP3, CBX8, MSI2, CDCA2, IRF1, SMIM19, CAMK2N1, STEAP2, ANGPT1, TUB, TCF19, EGF, PITX2, TMEM45A,
UST, DCAF7, NASP, RFC3, CAV1, TMEM168, NLRP1, C5orf15, IFNAR2, PGBD5, PIGU, C1GALT1C1, NAT14, SARAF, GFM2, FASTK, GBP4, TMEM192, PNPLA3, ASIC1, SAMHD1, HLA-C, CIRSR, FRMD4B, RCN3,
MLPH, TMX4, QARS1, TAPBPL, S100A13, HLA-DRB1, DDX5, GPX8, VAV3, ZCCHC24, RBL2, CTSO, BARD1, NEO1, MTURN, RBM20, BIN3, EPM2AIP1, CD99, PPM1M, MCM10, TEX264, IFT70A, L3MBTL3, IFT70B,
LYN, DDO, TACC1, ARMCX2, HIBADH, AP3B2, GRAMD2B, SOX5, SLC2A3, TMEM59, ZNF334, PFKL, CRISPLD1, OTULINL, NUDT21, INSIG1, NXPH4, SUMO2, CST3, CASD1, ST8SIA1, HADH, IGSF8, HYCC1, TRIM38,
SCUBE1, TRAM1, TXNIP, CDC42EP3, COL6A1, TTLL11, MARCKS, IL1B, SHMT1, KDELR3, THEM6, CCDC71L, PGM1, GLT8D2, SLC46A3, PLEKHA4, GIMAP2, IGFBP4, PALLD, KLHDC8B, TMEM198, KCTD4, SPIDR, FAM234A, KAT14,
PKM, SH3BP1, KLF9, NEK2, DRAM2, NPTX1, GSAP, DSEL, SPANXD, CPE, RAB36, PEBP1, LAMB3, PLSCR4, PDZD2, MAGEH1

Gene set: GSE142210 9 V 10 PANOBINOSTAT HUMAN
Study: GSE142210
